CPC012 VCAP 24H-BRD-K68202742 (trichostatin a)-10.0
Homo sapiens, Enrichr library LINCS L1000 Chem Pert

Set type: genes differentially expressed after treatment with a drug or compound
Resource: https://clue.io/

Up-regulated or higher (144):
- ANP32A (acidic nuclear phosphoprotein 32 family member A)
- ADH5 (alcohol dehydrogenase 5 (class III), chi polypeptide)
- LSM14A (LSM14A mRNA processing body assembly factor)
- P2RY2 (purinergic receptor P2Y2)
- NOX4 (NADPH oxidase 4)
- NOTCH1 (notch receptor 1)
- ARHGDIA (Rho GDP dissociation inhibitor alpha)
- CHMP6 (charged multivesicular body protein 6)
- OPRM1 (opioid receptor mu 1)
- NR2F6 (nuclear receptor subfamily 2 group F member 6)
- HAVCR1 (hepatitis A virus cellular receptor 1)
- IFNA2 (interferon alpha 2)
- CALCRL (calcitonin receptor like receptor)
- HLA-DRA (major histocompatibility complex, class II, DR alpha)
- PRPF40A (pre-mRNA processing factor 40A)
- ABCA6 (ATP binding cassette subfamily A member 6)
- APMAP (adipocyte plasma membrane associated protein)
- FAM149B1 (family with sequence similarity 149 member B1)
- DR1 (down-regulator of transcription 1)
- WASHC3 (WASH complex subunit 3)
- EPHA3 (EPH receptor A3)
- NCAPD3 (non-SMC condensin II complex subunit D3)
- PNLIPRP2 (pancreatic lipase related protein 2 (gene/pseudogene))
- BZW1 (basic leucine zipper and W2 domains 1)
- PIGH (phosphatidylinositol glycan anchor biosynthesis class H)
- CAPRIN1 (cell cycle associated protein 1)
- SRCAP (Snf2 related CREBBP activator protein)
- CHRD (chordin)
- AASS (aminoadipate-semialdehyde synthase)
- ANK2 (ankyrin 2)
- HSPH1 (heat shock protein family H (Hsp110) member 1)
- NFIB (nuclear factor I B)
- GNAT1 (G protein subunit alpha transducin 1)
- ITGB4 (integrin subunit beta 4)
- ACAA2 (acetyl-CoA acyltransferase 2)
- AZGP1P1 (AZGP1 pseudogene 1)
- LGALS4 (galectin 4)
- APOE (apolipoprotein E)
- ALMS1 (ALMS1 centrosome and basal body associated protein)
- IL6ST (interleukin 6 cytokine family signal transducer)
- COL1A1 (collagen type I alpha 1 chain)
- NPM1 (nucleophosmin 1)
- DHRS12 (dehydrogenase/reductase 12)
- ADAMTS8 (ADAM metallopeptidase with thrombospondin type 1 motif 8)
- ATP2B1 (ATPase plasma membrane Ca2+ transporting 1)
- TIMP2 (TIMP metallopeptidase inhibitor 2)
- DLEC1 (DLEC1 cilia and flagella associated protein)
- MAP3K4 (mitogen-activated protein kinase kinase kinase 4)
- KLK10 (kallikrein related peptidase 10)
- IDH3A (isocitrate dehydrogenase (NAD(+)) 3 catalytic subunit alpha)
- PMPCA (peptidase, mitochondrial processing subunit alpha)
- AKAP9 (A-kinase anchoring protein 9)
- AKAP17A (A-kinase anchoring protein 17A)
- ADAM17 (ADAM metallopeptidase domain 17)
- NPAS1 (neuronal PAS domain protein 1)
- NPR2 (natriuretic peptide receptor 2)
- P2RY14 (purinergic receptor P2Y14)
- MELK (maternal embryonic leucine zipper kinase)
- CFH (complement factor H)
- AKR1C2 (aldo-keto reductase family 1 member C2)
- ACRV1 (acrosomal vesicle protein 1)
- HADHA (hydroxyacyl-CoA dehydrogenase trifunctional multienzyme complex subunit alpha)
- C1QB (complement C1q B chain)
- CEP170 (centrosomal protein 170)
- ITGB3 (integrin subunit beta 3)
- PRSS53 (serine protease 53)
- PTK2B (protein tyrosine kinase 2 beta)
- PRY (PTPN13 like Y-linked)
- TDRD3 (tudor domain containing 3)
- CACNA1D (calcium voltage-gated channel subunit alpha1 D)
- DNAI2 (dynein axonemal intermediate chain 2)
- COPZ1 (coat protein complex I subunit zeta 1)
- AKR1C3 (aldo-keto reductase family 1 member C3)
- SPAG7 (sperm associated antigen 7)
- BMP15 (bone morphogenetic protein 15)
- ABCA5 (ATP binding cassette subfamily A member 5)
- ATP6V0E1 (ATPase H+ transporting V0 subunit e1)
- NPY (neuropeptide Y)
- GHR (growth hormone receptor)
- RREB1 (ras responsive element binding protein 1)
- EDEM2 (ER degradation enhancing alpha-mannosidase like protein 2)
- CASP1 (caspase 1)
- SLC26A1 (solute carrier family 26 member 1)
- LEPR (leptin receptor)
- GPD2 (glycerol-3-phosphate dehydrogenase 2)
- NPBWR2 (neuropeptides B and W receptor 2)
- C1QA (complement C1q A chain)
- ZNF586 (zinc finger protein 586)
- HTR3A (5-hydroxytryptamine receptor 3A)
- RBCK1 (RANBP2-type and C3HC4-type zinc finger containing 1)
- CALU (calumenin)
- DPYSL4 (dihydropyrimidinase like 4)
- EPS8L1 (EPS8 signaling adaptor L1)
- DZIP1 (DAZ interacting zinc finger protein 1)
- QKI (QKI, KH domain containing RNA binding)
- WWC2 (WW and C2 domain containing 2)
- ANKRA2 (ankyrin repeat family A member 2)
- ST3GAL6 (ST3 beta-galactoside alpha-2,3-sialyltransferase 6)
- CLEC16A (C-type lectin domain containing 16A)
- ARHGAP28 (Rho GTPase activating protein 28)
- CD69 (CD69 molecule)
- GOLGB1 (golgin B1)
- PIN1P1 (peptidylprolyl cis/trans isomerase, NIMA-interacting 1 pseudogene 1)
- EPS15 (epidermal growth factor receptor pathway substrate 15)
- FOXC2 (forkhead box C2)
- MACO1 (macoilin 1)
- TLK1 (tousled like kinase 1)
- DNMT3L (DNA methyltransferase 3 like)
- SLCO5A1 (solute carrier organic anion transporter family member 5A1)
- TGM2 (transglutaminase 2)
- KDM6A (lysine demethylase 6A)
- PTPN1 (protein tyrosine phosphatase non-receptor type 1)
- MIS18A (MIS18 kinetochore protein A)
- EPB41L1 (erythrocyte membrane protein band 4.1 like 1)
- GAP43 (growth associated protein 43)
- ABCC6 (ATP binding cassette subfamily C member 6)
- JMJD7 (jumonji domain containing 7)
- ISL1 (ISL LIM homeobox 1)
- ASPH (aspartate beta-hydroxylase)
- NPAS2 (neuronal PAS domain protein 2)
- VWA7 (von Willebrand factor A domain containing 7)
- DPF2 (double PHD fingers 2)
- CACNB2 (calcium voltage-gated channel auxiliary subunit beta 2)
- KLHL22 (kelch like family member 22)
- ITGA8 (integrin subunit alpha 8)
- BMP1 (bone morphogenetic protein 1)
- ALDOB (aldolase, fructose-bisphosphate B)
- CA12 (carbonic anhydrase 12)
- ALDH3A1 (aldehyde dehydrogenase 3 family member A1)
- CEP85 (centrosomal protein 85)
- CEP164 (centrosomal protein 164)
- LST1 (leukocyte specific transcript 1)
- RAB3GAP2 (RAB3 GTPase activating non-catalytic protein subunit 2)
- GNAI3 (G protein subunit alpha i3)
- ITGA2B (integrin subunit alpha 2b)
- DTNA (dystrobrevin alpha)
- FAM234B (family with sequence similarity 234 member B)
- TMEM97 (transmembrane protein 97)
- RARB (retinoic acid receptor beta)
- KAT7 (lysine acetyltransferase 7)
- LAMB4 (laminin subunit beta 4)
- ACAT2 (acetyl-CoA acetyltransferase 2)
- STUM (stum, mechanosensory transduction mediator homolog)
- CAPN10 (calpain 10)

Down-regulated or lower (175):
GNG5, ALDH3B1, CACTIN, FMO2, MAPKAPK2, PSME2, SNCA, SLC25A46, SIKE1, BRD4, ACTR5, DOK4, DENR, KCNJ14, GAR1, LSR, DPY19L2P2, IGF2R, APAF1, PIGB, BAZ2A, TATDN2, CD24, GPR161, ZNF83,
CYP1A1, NOSIP, TPD52L2, HR44, CYB5B, DUS1L, ATP2B2, CNOT6, EED, BAD, SHB, AMPD3, CNGB1, JPT2, FBN2, BMAL1, BLOC1S1, G6PC2, ZNF821, CDKN2D, SRC, AKAP9, HNRNPH3, BTBD3, BCS1L,
RPL39L, RFX5, PIGK, CREB1, MYL9, CYP1A2, FGFR2, ANKRD36BP2, CLTB, CRIPT, ACSBG1, CDKN1A, INO80B, INF2, BLK, ATP5MG, ART3, CLSPN, DLK2, ABCC6, CALY, CSNK1G1, CENPC, GYS1, NIBAN1,
HESX1, ANXA2P3, FAM184A, EAF2, CETN3, FUBP1, LINC01565, RECK, DHRS2, COL8A1, CBX8, NAV2, BAX, ARHGEF12, SMNDC1, CAPN6, PIK3C2B, CYP2A7P1, ATF6, ETS2, NUP210, KCNJ13, TIMM17B, ALDH4A1, C2CD2,
EML3, FRZB, CAPN1, GDI2, AOX1, GLOD4, MNAT1, EIF3G, LYRM1, NUP153, OXA1L, ZC2HC1C, DDX43, DAXX, FERMT2, ACSL5, NGRN, UBE3B, CLINT1, HILPDA, ECPAS, TRPV6, CROCC, BLCAP, ACOT7,
CCDC81, H4C4, HEG1, BLNK, KNOP1, HLA-DRA, ID2, PVRIG, ARMH3, OXCT1, DUSP3, FAM120A, ASGR2, CPSF7, B3GALT1, P2RY13, MOG, CASP6, ILRUN, NUS1P3, ASS1, DPT, CRISP3, VPS9D1, DPYD,
AKT1, CR2, FBXO11, CCDC88A, AZI2, ICA1, STEAP1B, CASP3, CHKB, ING1, GPER1, DCAF7, AKR7A3, ZNF862, CAMK2B, SPTAN1, ABI2, CRK, ATP6V0C, DIAPH1, ALG8, CHIC2, ADGRE5, AURKA, KARS1
